Organism: Homo sapiens
Source: Harmonizome dataset LINCS L1000 CMAP CRISPR Knockout Consensus Signatures
Set type: gene perturbation
Association: gene-gene associations by differential expression of gene A following perturbation of gene B
Measurement: gene expression by L1000 assay

Increased expression (249):
LTF, SRC, LGR5, ZDHHC6, CST7, RAPSN, CDC20, MICAL2, NFATC3, ZBTB18, ENC1, CDC42EP3, BMP4, H1-0, MMP9, ENO2, RPS4Y1, ACTN1, SLC37A4, TMEM158, CDCA4, AKR1B1, RNF167, APMAP, PAN2,
FADS1, CHKB, VEGFA, PLPP3, GLG1, GANAB, SFRP1, CNN3, TARP, TBL1X, SLC6A8, EFNB2, COG7, TPSAB1, ECHDC2, COL4A5, CLGN, PPP3CB, PRKCB, PDHX, IQGAP2, PLAT, NKG7, RAB27A, TRIB2,
EIF1AY, ABCC4, RCAN1, MS4A3, MYO5C, PRKDC, PARM1, AZU1, CRISP3, MTHFD1, CCL5, BANK1, GNA11, CEACAM8, KAZN, HP, ELANE, VCAM1, MLPH, EIF4G3, CCNB1IP1, FEN1, IKZF1, ALDH1A2, MNDA,
KANK2, CASC3, KIF18B, DCXR, SPRY2, ARID1A, MEIS2, RXRA, AKAP12, COCH, XCL1, CTSZ, ERBB4, IPO5, ACP3, CPB1, ZNF274, APOBEC3G, ACSM3, BCL2, WT1, LBR, RTN3, BRCA1, PCP4,
GZMA, CTBP2, TNC, PTGS2, SMARCA4, RNASE2, ANKRD17, UBE2M, EFHD2, KLK2, TGFB1, NFIC, ACACA, EIF2AK2, TMX4, PSRC1, NUMA1, SRPRA, PACSIN2, KCNN2, DEFA4, GZMH, DLGAP5, HSD11B1, SLC16A1,
MGAM, LTBP1, TSPOAP1, KDM5D, GCLC, KIF15, SIRT3, IRS2, TSC2, PIN1, GZMB, RERE, TM7SF2, CST3, TSPAN5, NCAM1, GZMK, DBF4, LYST, BPI, CHEK2, GINS1, ITPR1, WWOX, CD81,
TGM2, KHK, SRRM2, PRF1, HPGD, CTSG, PRKACB, COL4A6, CD8A, AMT, YKT6, PLCB1, MED22, TRMT5, HAS2, SMG7, PIK3R1, RAP2A, COL1A2, EPHX1, SACS, DENND2B, KLK3, PKM, MCM6,
LMNB2, INSIG1, LUC7L3, SUPT16H, KIF20A, MMP12, MRPL12, SLC27A5, DPYSL2, SSX2IP, MZF1, DNMT3A, RPS6KC1, INTS6, LOXL1, CAPRIN1, UBL3, ITGAM, IGSF6, PKD2, PTPN22, DEAF1, CYP4F3, IL2RB, NPY,
CHST2, RAD23B, FGR, ZFP36L1, G3BP1, NPC1, NEO1, HUWE1, ZNF124, OTUD3, PRPF8, MMP8, ABHD2, BEX1, SLC22A3, XRCC6, FBXO5, ADORA2B, CDC42EP4, BCAS3, ATP7A, ITGB3BP, ERI2, TSPYL5, DCK,
SYNE1, FLNA, MICU2, GPATCH8, ZNF45, ABCB6, CCNA2, SLCO1B3, ZNF580, MEA1, GPR18, YPEL1, LRRC47, ALDH5A1, GPM6B, AIMP1, CTSW, EIF3B, FCER1G, MCM3, RPA1, SUN2, MAGED1, KDM1A

Decreased expression (249):
IFI27, PERP, CLTB, TM4SF1, HSPA1A, IFIT1, AKR1B10, GNAS, AREG, TIMM22, CXCL8, KLF6, CXADR, F2RL1, THBS2, ISG15, LGALS4, SLPI, MAP7, TXN, MX1, AKR1C3, MGLL, SGK1, SERPINB5,
MFAP5, AQP3, KLF4, L1CAM, CLIC5, CXCL14, TUFT1, DCN, AKR1C1, ATF3, CLEC2B, KLK10, EMP1, MCL1, TRIM29, KRT23, IFIT3, AKR1C2, RTN2, LUM, ABLIM1, ANXA1, CFH, ASS1, EFNA1,
ASPN, MIR22HG, HSD17B2, PI3, MVP, SLC12A2, FABP5, CD55, KRT7, HEBP2, S100A10, DEFB1, MAB21L2, HOPX, CASP10, IFI44, S100A14, NRCAM, IFI6, HSPB8, RGCC, S100A7, DDX21, PPA1, SCGB2A1,
DNAJC6, PELI1, NEU1, CDKN1A, DOK5, SLC38A1, PLA2G2A, S100A8, ALDH7A1, KRT6B, CEACAM5, SEMA5A, SYNGR3, PLLP, EEF1A2, ISG20, COL9A3, IFI44L, H2AC6, SCGB2A2, SPRR1A, UBE2B, MYO1B, OAS2, BMP7,
DSG3, BEX3, LY96, KRT6A, FABP4, IER5, PMAIP1, RIGI, NNMT, NEDD9, INA, OAS1, RND3, SPRR2B, VPS4B, SMPDL3A, TMEM140, CXCL2, BEX4, TAGLN2, ID1, POLDIP2, EDN3, SIK1, ECM1,
MRPL18, STMN2, ADAMTS1, KLK5, WIPI1, DSTN, RAPGEF5, RPS27L, TUBB2A, SWAP70, KRT17, LGALS13, TFRC, SASH1, CTTN, TSPAN8, TRIM22, KRT5, KLK7, TAP1, DUSP11, SLC38A2, MT1X, BHLHE41, GBP2,
CRYAB, ZMAT3, PTHLH, SLC31A2, SSBP2, CCN2, MAGEA1, ZIC1, VNN1, HMOX1, PRRG1, HSPB1, RELN, CLCA4, ADAMTS5, IKBKE, OXTR, GPRC5A, SPINK1, MT1F, COX5A, LYPD3, SPRR1B, EVI2A, PPL,
SSPN, KRT14, IRF7, CYP1A1, IL32, MAP1LC3B, ADIRF, MICB, CRIP1, DMTF1, PLPPR4, RAP1B, SELENOP, PDGFRA, SPRR3, ID3, VAMP8, LMO2, GSTM3, DIPK1A, HSP90AA1, PFDN4, PAWR, SP110, DOCK9,
MAL, ITM2C, GMFG, SEL1L3, XIC, LMCD1, TMEM59, TM9SF3, MT1M, QPRT, BAMBI, SLC2A10, ACTA2, MTUS1, FDX1, MMP3, LAMA2, ME2, GOLT1B, RAB1A, OSBPL3, IL1B, CHMP2B, HSPA6, TSPAN1,
HEY1, RAB11FIP1, TNFSF10, UPK1B, UQCRH, IL1R1, PLS3, ITIH5, HTATIP2, S100A11, MX2, MAP3K7CL, ALDH1A1, MPC1, PLSCR1, PXDC1, LCP1, PODXL, SPINK4, ARHGEF3, BCAS1, ARPC3, CTSK, DKK1

Gene set: NAT8
N-acetyltransferase 8 (GCN5-related, putative). This gene, isolated using the differential display method to detect tissue-specific genes, is specifically expressed in kidney and liver. The encoded protein shows amino acid sequence similarity to N-acetyltransferases. A similar protein in Xenopus affects cell adhesion and gastrulation movements, and may be localized in the secretory pathway. A highly similar paralog is found in a cluster with this gene. [provided by RefSeq, Sep 2008] (NCBI Entrez Gene Database, 9027)
Link: https://ncbi.nlm.nih.gov/gene/9027
